# NRL DEFICIENCY MOUSE GSE4051 CREEDSID GENE 262 DOWN

Organism: Mus musculus (genes given as human orthologs)
Source: ChEA3 benchmark signatures
Content: genes that go down after a single transcription factor is knocked out, knocked down or overexpressed (GEO study)

Genes (315):
METTL3, SH3BGRL3, SREBF1, WDFY2, SNRPE, NAXD, NEFL, UCHL1, EBF1, SPTAN1, ST18, KIFC2, CCN1, KRABD3, TMEM223, ANAPC2, UXT, ZMIZ2, SEZ6L, FMN2, PCDH7, GLRA2, TFAP2B, RALYL, CRMP1,
CRYBA1, KCTD15, LRIT1, TMEM18, FOSB, CRYGB, REEP1, AMPH, TSEN2, TBCD, BBS12, HPS4, DLG3, PKD1, POU4F1, GRIK3, TSPYL4, LSS, RUNX1T1, SHARPIN, GAP43, FHIP2B, RECK, PDE8B, RAB33A,
NRBP2, SNORD104, RBPMS2, HES5, PAUPAR, HUNK, TMEM130, LDHB, GRIA2, POLRMT, RMND5B, CYC1, IGFBP5, CBLN2, RP1, SCARB1, CRYGD, GTF3C3, MTERF2, TNFSF9, PEG10, FOS, TAFA3, CTNNA2, DYNC2H1,
LIN7A, NRCAM, PAM16, SNHG11, MIAT, GP1BB, MOXD1, PDE6H, GOLM1, UBL7, SIRT7, FIRRE, SLC35F1, VPS16, PGBD5, YARS2, CCDC158, SZT2, TUBB4A, DZANK1, NEUROG2, MIEN1, CHODL, OPN1SW, CTR9,
RNF145, ADAMTS4, MSH6, GAD2, SBK1, BRSK1, COX6B1, CLIP3, RIMS1, MTRF1L, COL6A1, IQSEC3, TFAP2A, RORB, LHFPL6, ISL1, MAPKBP1, RBPMS, KRT73, DXO, CPSF1, EGR1, PRIM1, RNF185, EMC2,
NDUFS2, SLC2A3, FRMD4A, SQLE, CD200, AUTS2, RGL2, POLR2I, WDR11, HSPB6, PLEKHG2, FAT3, SLC18A2, TENM4, AASDH, PRKAR2B, CADPS, RFWD3, PLEKHD1, NR2E3, TRIM39, SNHG14, PITRM1, NDUFA1, RTBDN,
PPP1R13B, RTN1, PSMC4, ABHD14A, TARS3, LRRN3, RBP3, SIRT2, MEG3, TRIP6, REXO4, POU4F2, MPP4, ST6GAL2, STK11IP, SYNPR, AMY1A, FEZF2, SULF2, INA, ZFHX2, ZSCAN18, CHDH, WBP2, PLEKHB1,
CRABP1, KLHL29, STMN4, BACH2, MARK3, TUBB2A, GSTA4, F2R, PIP4P1, HMMR, PDE1B, FEZ1, NRL, MEGF10, S1PR3, ANKRD16, XIST, GPX1, CFAP210, UNC80, LRP4, PPA1, TSLIG3A, NIPSNAP1, GAD1,
PARK7, VOPP1, DLC1, ARHGAP33, HCFC1R1, INPP5B, SYT4, STMN2, SRRT, NDRG4, NSG2, FYCO1, CELF4, PCDH8, RPGR, PSD2, MRPL34, NINL, HEPH, FSTL5, FAT4, ADAMTS20, NYAP1, SFI1, CTNND2,
COX6A1, UBC, CXCL14, NEFM, SCRT2, SCRIB, PLEKHA6, FLOT1, APPL2, MTNR1A, BCS1L, PNPLA3, ERICH6, PRIMPOL, RABEP2, BTAF1, BAG1, CRYM, KLHDC1, ATOSB, MAB21L2, TOX4, B3GLCT, DKK3, NEGR1,
CKAP2, ANKRD33, QRSL1, ZFYVE26, ITGB8, CYP46A1, CRYGA, RAI2, MAPK10, FAM234A, TMC4, GNG3, KCNC2, IPO4, RGS4, ATP5F1E, DAPL1, TMEM87A, GCA, MRPS21, TJP1, GON4L, SLC18B1, SLIRP, JAKMIP2,
PPP2R2C, SH3YL1, BSCL2, SAG, PNPLA7, TBC1D2B, OLFM1, BNIP3, SPATA1, PPP1R21, IDH3G, CACNA1D, ST8SIA2, MCM3AP, NHLH2, GPR135, PACSIN2, ARHGAP44, ZFAND2A, YPEL4, GGA3, MORN4, PPP1R14C, MTPAP, CNTN6,
GUCD1, TFAP2C, TECPR2, PPA2, ENO3, KLC3, TBC1D24, FREM1, ZMYM6, GRIPAP1, SLC6A1, CDH11, LRRTM1, COPZ1, PHC1
